# LJP007 MCF7 24H-NVP-BGT226-3.33

Organism: Homo sapiens
Source: Enrichr library LINCS L1000 Chem Pert
Set type: genes differentially expressed after treatment with a drug or compound
Resource: https://clue.io/

Up-regulated or higher (192):
ABCC3, ADM, AGR2, ALDH1A3, AMIGO2, ANKRD28, APOD, AQP3, AREG, ARHGAP12, ASPH, ASXL2, ATF3, ATF4, AZGP1, BAG1, BCL3, BHLHE40, BST2, BTG1, BTG2, CAPN2, CCL5, CCN1, CCN2,
CCNL1, CD55, CDK19, CFTR, COL10A1, CPD, CRISPLD2, CTSK, CTSL, CXCL11, CXCL8, CYP1B1, DDIT3, DDIT4, DDX42, DEPP1, DNAJC6, DSP, DUSP1, DUSP4, DUSP5, EGR1, EGR3, EIF1, EIF3D,
FBLN1, FBXW4, FOS, FOSB, GADD45A, GADD45B, GCLC, GDF15, GFUS, GOLGA8A, GOLGA8B, GPATCH8, GPRC5A, H2AC6, H3-3B, HBD, HERC6, HES1, HMOX1, HOOK2, HSPA1A, IER2, IER5, IFI27, IFI44L,
IFI6, IFRD1, IGF2BP3, INPP4B, IRF1, IRF7, IRF9, ISG20, ITGB5, ITPR3, JUNB, KCNN4, KDM3A, KHDRBS1, KLF4, KLF5, KLF6, KRT14, KRT17, KRT7, KYNU, LAMA3, LAMB3, LCN2, LDLR,
LETMD1, LOC100272216, LOC100506168, MAFF, MAP7, MCL1, MFAP5, MIR22HG, MKRN1, MLPH, MMP7, MTA1, MUC5B, MX1, MX2, MYC, MYLK, MYO6, NBPF10, NDRG1, NFKBIA, NKG7, NOTCH2NLA, NPC1, NPIPA1,
NPTX2, NR4A1, NR4A2, NT5E, OAS1, OAS2, OAS3, OFD1, OGA, OPTN, PALLD, PARP6, PERP, PHLDA2, PILRB, PIP, PKD1P1, PLPP2, POLD4, POLR1D, PPP1R15A, QPCT, RAP1GAP, RBKS, RIGI,
RIOK3, RND3, RPL36, RRAGC, RSAD2, S100P, SAT1, SCNN1A, SELENOP, SEMA3B, SEMA3C, SERPINB1, SETD5, SIK1, SIRT1, SLC12A2, SMAD3, SNCA, SNHG32, SPATA20, SQSTM1, SRPX, ST6GALNAC5, STAT1, STX1A,
TARBP1, TBC1D8, TBX3, TGM2, TIMP3, TMEM158, TNFAIP2, TRIM16, TSC22D3, UBR2, UPF3A, WDR45, WSB1, XAF1, YPEL5, ZFP36, ZNF91

Down-regulated or lower (101):
- SKP2 (S-phase kinase associated protein 2)
- LMNB1 (lamin B1)
- BZW2 (basic leucine zipper and W2 domains 2)
- BDH1 (3-hydroxybutyrate dehydrogenase 1)
- FEN1 (flap structure-specific endonuclease 1)
- GJA1 (gap junction protein alpha 1)
- MAGED1 (MAGE family member D1)
- B3GNT1
- MCAM (melanoma cell adhesion molecule)
- CA2 (carbonic anhydrase 2)
- NTRK2 (neurotrophic receptor tyrosine kinase 2)
- MCM6 (minichromosome maintenance complex component 6)
- GINS1 (GINS complex subunit 1)
- SPINK5 (serine peptidase inhibitor Kazal type 5)
- CCNA2 (cyclin A2)
- MCM3 (minichromosome maintenance complex component 3)
- ADH5 (alcohol dehydrogenase 5 (class III), chi polypeptide)
- CDK1 (cyclin dependent kinase 1)
- DCXR (dicarbonyl and L-xylulose reductase)
- ADIRF (adipogenesis regulatory factor)
- TPSAB1 (tryptase alpha/beta 1)
- UGT2B17 (UDP glucuronosyltransferase family 2 member B17)
- FHL1 (four and a half LIM domains 1)
- SPARCL1 (SPARC like 1)
- MAD2L1 (mitotic arrest deficient 2 like 1)
- RFTN1 (raftlin, lipid raft linker 1)
- DCK (deoxycytidine kinase)
- TFDP1 (transcription factor Dp-1)
- TMPO (thymopoietin)
- APP (amyloid beta precursor protein)
- HADH (hydroxyacyl-CoA dehydrogenase)
- FKBP1A (FKBP prolyl isomerase 1A)
- GGH (gamma-glutamyl hydrolase)
- PLCB1 (phospholipase C beta 1)
- RAD51C (RAD51 paralog C)
- QKI (QKI, KH domain containing RNA binding)
- PCNA (proliferating cell nuclear antigen)
- MCM2 (minichromosome maintenance complex component 2)
- POLE2 (DNA polymerase epsilon 2, accessory subunit)
- NME4 (NME/NM23 nucleoside diphosphate kinase 4)
- PDGFC (platelet derived growth factor C)
- SOSTDC1 (sclerostin domain containing 1)
- POP4 (POP4 ribonuclease P/MRP subunit)
- CAPZB (capping actin protein of muscle Z-line subunit beta)
- SDHC (succinate dehydrogenase complex subunit C)
- CDCA4 (cell division cycle associated 4)
- PBK (PDZ binding kinase)
- SPARC (secreted protein acidic and cysteine rich)
- ARHGDIB (Rho GDP dissociation inhibitor beta)
- PPP1R3C (protein phosphatase 1 regulatory subunit 3C)
- RBP1 (retinol binding protein 1)
- MFAP4 (microfibril associated protein 4)
- NREP (neuronal regeneration related protein)
- GRWD1 (glutamate rich WD repeat containing 1)
- SLN (sarcolipin)
- SPC25 (SPC25 component of NDC80 kinetochore complex)
- SAMSN1 (SAM domain, SH3 domain and nuclear localization signals 1)
- H4C3 (H4 clustered histone 3)
- SERPINA1 (serpin family A member 1)
- MGMT (O-6-methylguanine-DNA methyltransferase)
- CALM3 (calmodulin 3)
- ISOC1 (isochorismatase domain containing 1)
- COMMD8 (COMM domain containing 8)
- HLF (HLF transcription factor, PAR bZIP family member)
- FABP5 (fatty acid binding protein 5)
- PXMP2 (peroxisomal membrane protein 2)
- BID (BH3 interacting domain death agonist)
- DSCC1 (DNA replication and sister chromatid cohesion 1)
- FABP7 (fatty acid binding protein 7)
- CD93 (CD93 molecule)
- CHIC2 (cysteine rich hydrophobic domain 2)
- STMN1 (stathmin 1)
- ELAVL1 (ELAV like RNA binding protein 1)
- MRPL16 (mitochondrial ribosomal protein L16)
- PI3 (peptidase inhibitor 3)
- ANGPT2 (angiopoietin 2)
- BCHE (butyrylcholinesterase)
- TPSB2 (tryptase beta 2)
- TUBB (tubulin beta class I)
- RFC3 (replication factor C subunit 3)
- ENO1 (enolase 1)
- EPHA4 (EPH receptor A4)
- IGFBP5 (insulin like growth factor binding protein 5)
- SERPINA6 (serpin family A member 6)
- NBN (nibrin)
- PCLAF (PCNA clamp associated factor)
- TM6SF1 (transmembrane 6 superfamily member 1)
- ID3 (inhibitor of DNA binding 3)
- TYMS (thymidylate synthetase)
- PCK1 (phosphoenolpyruvate carboxykinase 1)
- NR1H2 (nuclear receptor subfamily 1 group H member 2)
- DHFR (dihydrofolate reductase)
- RAD51AP1 (RAD51 associated protein 1)
- SRM (spermidine synthase)
- LEPROTL1 (leptin receptor overlapping transcript like 1)
- SDC2 (syndecan 2)
- MRTO4 (MRT4 homolog, ribosome maturation factor)
- MPC2 (mitochondrial pyruvate carrier 2)
- OIP5 (Opa interacting protein 5)
- GINS2 (GINS complex subunit 2)
- ZWINT (ZW10 interacting kinetochore protein)
